Organism: Homo sapiens
Source: Harmonizome dataset Carcinogenome Chemical Perturbation Carcinogenicity Signatures
Set type: small molecule perturbation
Association: gene-small molecule perturbation associations by differential expression of gene following small molecule perturbation
Measurement: gene expression by L1000 assay

Increased expression (14):
CXCR4, SKIC2, DCUN1D4, ADGRE5, PRKCQ, INPP4B, PLEKHJ1, CRELD2, SLC25A20, SLC27A3, SIRT3, AGPS, FGFR2, LRRC8D

Decreased expression (19):
CEBPZ, DERA, S100P, RPIA, LYPLA1, TRIB3, YME1L1, DCK, PLOD3, UGDH, GGCT, PSMD10, CXADR, ASAH1, PDSS1, CD58, TXNRD1, MRPL15, TIMP4

Gene list: CRCGN015_HEPG2_48H:I24
tryptophan 11.22 um perturbation at 48 h in HEPG2 (Carcinogenome)
